Set: Revealed High-Dimensional Mass Cytometry GSE146447 2
Species: Homo sapiens
Database: Enrichr library RNAseq Automatic GEO Signatures Human
Study: GSE146447
Set type: genes differentially expressed between conditions of a GEO RNA-seq study

Up-regulated or higher (250):
ABCC10, ABI2, AC008810.1, AC009487.6, AC074141.3, ACCS, AGAP14P, AGAP4, AGL, AL135745.1, AL136097.1, AL513412.1, ANXA3, APBB3, BCKDHB, BRICD5, C1QA, C22orf39, CACNA1A, CAPRIN2, CASKIN1, CAVIN2, CCL5, CCR2, CD14,
CD63, CD7, CH17-264B6.4, CHCHD5, CLDN11, CLU, CMTM1, COL6A3, COX8A, CSF3R, CTC-487M23.8, CTDSPL, CYP2D6, DDI2, DDX11L1, DDX11L10, DDX55, DIAPH3, DLEC1, DNAI7, DOC2A, DPPA4, DSTYK, DTWD1, EIF5AL1,
ELOC, EMC9, EPB42, EPOR, ESS2, EYA1, F13A1, FAM161B, FAM184B, FAM219A, FBXO44, FGF12, FGF2, FITM2, FLVCR1, FOSB, FRMD4A, FRRS1, FZD2, GGCX, GGPS1, GNAL, GNG11, GNLY, GOLGA8N,
GPR85, GRAP2, GREM1, GTF2IRD1P1, GTF2IRD2, HCG4B, HCST, HIP1, HLA-DQA1, HNRNPA3P15, HOOK2, HYPK, IL10, ING5, ISYNA1, ITGB3, ITIH4, KLC4, KLLN, LIPH, LOC102723475, LPCAT4, LRRC57, LSS, LTB4R,
LYSMD4, MATCAP1, MDC1, MGC2752, MKRN9P, MOB1B, MORF4L1P1, MRI1, MRPL57, MTURN, MYO19, NAF1, NAPSA, NBR2, NCAM1, NDUFAF3, NIPSNAP3B, NME3, NPIPA8, NR1I3, NT5DC2, NTPCR, NUDT6, NUP42, P2RY11,
PABIR3, PABPC3, PAFAH2, PALLD, PANK1, PCDH9, PCDHGA10, PDGFA, PDLIM3, PF4, PGAP2, PHC1P1, PITPNM2, PKD1P1, PLD5, PLEKHA8P1, PLEKHH1, PLGLB1, PMS2CL, POLL, POM121L7P, PPBP, PPP1R26, PRAF2, PRF1,
PRICKLE1, PRKCQ, PTCD1, PXN, QPRT, RASA4CP, RBFA, RNF150, RP11-1070B7.1, RP11-113I24.1, RP11-1212A22.4, RP11-157G21.2, RP11-228M15.1, RP11-231P20.6, RP11-274B21.2, RP11-291L22.9, RP11-315D16.2, RP11-345J4.3, RP11-345J4.5, RP11-529K1.3, RP11-542C16.2, RP11-849H4.2, RP11-949J7.8, RPL32P1, RPL7P41,
RUMY2, S100A8, SDHC, SERTAD1, SH3BGRL2, SHOX, SIGLEC1, SIGLEC16, SIX3, SLA2, SLC17A9, SLC25A48, SLC27A4, SLC40A1, SLC45A4, SLC5A2, SLCO4C1, SLITRK5, SMG9, SMIM3, SNIP1, SNX22, SORD2P, SPARC, SPCS2P4,
SPG7, SPIN4, SSTR2, STAR, STK11IP, SULT1A3, SUOX, SYT11, THBS1, THBS3, THRB, TK1, TKFC, TMCO6, TMEM120B, TMEM161A, TMEM198B, TMEM234, TMEM80, TMOD1, TRIM3, TSGA13, TTC28, TUBA8, TUBB1,
TVP23A, ULBP1, USE1, VEZT, WASH2P, WDR13, WWTR1, YPEL1, YY2, ZACN, ZNF10, ZNF181, ZNF226, ZNF341, ZNF497, ZNF568, ZNF589, ZNF616, ZNF621, ZNF692, ZNF709, ZNF740, ZNF812P, ZNRF1, ZSWIM4

Down-regulated or lower (250):
AATF, AC009022.1, AC009302.2, AC016739.2, AC023491.2, AC026150.6, AC037459.4, AC096949.1, AC144530.1, AC156455.2, ACSL4, ACTL6A, ADGRF2P, AEBP1, AL353898.1, AL358113.1, ALG5, ARMH3, ATG5, ATP5IF1, B3GALT2, BATF3, BBS9, BCL2A1, BGN,
BNC2, BORCS7-ASMT, C12orf57, C1QTNF7, C9orf152, CACNA1F, CALU, CARD10, CAT, CCDC28A, CDC123, CDH8, CDK12, CDK17, CDKN1B, CDR2, CEBPZ, CECR2, CELF4, CFAP65, CFAP70, CHIC1, CHMP5, CHRDL1, COG5,
CSMD1, CSTPP1, CTD-2132N18.3, CTD-2370N5.3, CTSO, DCAF8L2, DDX1, DDX11L16, DDX11L9, DHX40, DIAPH2, DNAI4, DNAJC1, DPYD, EEF1A1P13, EEF1A1P22, EEF1DP3, EIF4A3, ELN, EN2, ERI1, ETS2, EXOC4, EXOC6B, FAM9A,
FIP1L1, FRG1BP, GABPA, GABRA1, GAP43, GATD3, GBE1, GFRAL, GOLGA2P10, GOLGA2P9, GOLGA6L2, GOLGA6L7, GOLGA7, H2AC12, H2AC20, H2AC4, H2AC7, H2BC12L, H2BC18, H3C12, H4C11, H4C14, H4C5, HERC3, HNRNPA3P6,
HOXB13, HS2ST1, HSPE1-MOB4, HTR1DP1, IGSF9, IKBKGP1, INSYN2B, ITGAE, KDM4C, KRT18P31, LGR6, LMAN2, LMBR1, LRBA, LRRC24, LSAMP, LSM5, MAGOH, MAGT1, MALL, MAN2A1, MAPK9, MAPKAP1, MC2R, MECOM,
MED30, MINDY3, MLF2, MRPL16, MRPL44, MYT1, NBAS, NDUFS4, NECTIN2, NEDD8-MDP1, NIF3L1, NOB1, NRIP1, NRSN1, ONECUT3, P4HA1, P4HA2, PARG, PAX1, PDCD10, PDE10A, PDX1, PIBF1, PITPNM3, PKNOX2,
PLCG2, PLCXD3, PLEKHA6, PLPPR4, PPEF2, PRKCE, PRMT5, PROX1, PRR13P5, PSMB1, PSMC3, PTMS, RGPD2, RHNO1, RNF13, RP1-34B20.21, RP11-1070B7.3, RP11-343C2.11, RP11-366M4.11, RP11-458D21.5, RP11-463D19.2, RP11-483E23.2, RP11-51L5.7, RP11-603B24.1, RP11-619A10.1,
RP11-631M6.2, RP11-665C16.9, RP11-717K11.2, RP11-756P10.3, RP11-761B3.1, RP13-347D8.7, RPGR, RPL21P75, RPL23AP74, RSRC1, RTEL1, RUFY2, RUVBL1, S100A10, SARS1, SBK1, SCAND3, SEC23A, SETD3, SETD9, SF3B6, SHLD2, SHROOM4, SLC12A5, SLC25A12,
SLC39A6, SLC39A9, SMN2, SPDYE10, SRBD1, SRRM4, STARD3NL, STARD7, STRAP, STUM, SUCLG2, SUCO, SUMO1P3, SUMO2P1, SUZ12, SYN2, TAS2R30, TBC1D26, TBCA, TCEA1, TCF21, TMED7-TICAM2, TMEM115, TMEM141, TMLHE,
TNR, TPRN, TRIM71, TSPAN6, TTC1, TTC23, TUSC2, UBE2E2, UBE2F-SCLY, VPS8, WDR70, WDR87, YBX1P1, YJU2, ZCCHC7, ZMAT5, ZNF24, ZNF277, ZNF354B, ZNF407, ZNF559-ZNF177, ZNF644, ZNF805, ZRSR2P1, ZXDA
